# TRIM22

Organism: Homo sapiens
Source: Harmonizome dataset LINCS L1000 CMAP CRISPR Knockout Consensus Signatures
Set type: gene perturbation
Association: gene-gene associations by differential expression of gene A following perturbation of gene B
Measurement: gene expression by L1000 assay

tripartite motif containing 22. The protein encoded by this gene is a member of the tripartite motif (TRIM) family. The TRIM motif includes three zinc-binding domains, a RING, a B-box type 1 and a B-box type 2, and a coiled-coil region. This protein localizes to the cytoplasm and its expression is induced by interferon. The protein down-regulates transcription from the HIV-1 LTR promoter region, suggesting that function of this protein may be to mediate interferon's antiviral effects. Alternative splicing results in multiple transcript variants. [provided by RefSeq, Dec 2010] (NCBI Entrez Gene Database, 10346)

Increased expression (250):
PTK2, POLG2, TIMM22, CXCL14, AMDHD2, SERPINB2, PROM1, PGAM1, IFI6, IFI44L, PDGFD, TUBB2A, TNFSF10, CXCL5, IFIT1, CCN3, RCAN1, SCGB1D2, RSAD2, HOXB7, CXCL10, IL17RB, MX1, MBD1, PUF60,
S100A7, TCL1A, CXCL1, RALB, IFITM1, HOXB6, ADD3, IRF8, OAS1, OAT, CEACAM1, QDPR, ENPP2, CA2, ANK2, IFI35, HSP90AA1, MXRA7, HERC5, CXCL3, MSX1, HLA-B, HCP5, IRF7, PLAGL1,
FXYD2, BIRC3, HSPA2, PLEKHB1, OAS2, HNRNPL, PMEL, CYFIP2, DCT, EIF2S3, USP18, CTBP2, IGLL1, AIM2, HSPA6, LGALS2, RTP4, IRF4, CST7, IDO1, OAS3, SLC16A1, IFIT3, CASP2, UCHL1,
ADAMTS5, FABP5, TYMS, LOX, TYR, IGFBP2, SMC1A, S100A9, AGTR1, SIRT3, PPA1, CAPN3, IKZF1, NEO1, SOX9, LTF, DNMT3A, SELL, TPBG, LCP2, MARCKS, OASL, HOXB2, PCLAF, DENND5A,
ALDH6A1, AGT, FLT3, YWHAQ, GEM, SLC39A14, YWHAH, CCNB1IP1, CYP1B1, IFI44, REG1A, ADA, NIBAN1, IL6, LGR5, PLP1, CNN3, SLC27A2, EMC2, CDH17, TREM1, APOBEC3A, XAF1, SPOP, LGALS3BP,
CDK2, RUBCNL, SERPINB9, SPON1, CDK2AP1, COMP, BANK1, CFB, DCLK1, DIPK1A, APOBEC3G, RELB, APOD, GLO1, CHKB, CRYAB, JCHAIN, SNHG14, DDIT3, SLC5A6, SERPINI1, CXCL12, FGF1, IL2RA, CXCL11,
CA11, ITK, NUTF2, ERAP2, ISG20, STK26, PGGHG, MCM6, MX2, SCN3A, GMFB, IL2RG, TOM1L1, CLDN3, C1QTNF3, ITGAM, TNFSF4, ALOX5AP, FAM30A, IL32, TUBB4A, IGFBP5, PKM, CDKN2C, EGR3,
PNMA2, APOL6, TIMM9, SFRP4, GALC, ASPA, CBX1, PDGFRL, PDZK1IP1, RAI14, GJA1, ATF3, VAMP1, LAPTM4B, GLI3, XCL1, WARS1, NEFM, PRUNE2, CYP1A1, TRIM21, CEACAM6, CCNG1, SERPINH1, AP3S1,
CCR7, BDH2, KLRK1, BBOX1, IL1RN, SPATS2L, ISG15, GAS7, SLC17A3, HAVCR1, TRIM37, LCP1, RNF144A, RIGI, CNP, VIL1, A1CF, CTSK, NID2, IFIT2, NREP, PCOLCE2, VCAM1, GLS, CD200,
EIF3E, PDCD10, ARMCX3, RSAD1, DLD, REG3A, ADM, AHSA1, CAPRIN1, ECI2, C11orf58, PCK1, DENND1C, AP1S2, PPP1R16B, CTNNB1, CIDEC, MAP2K6, S100B, KIFAP3, SOD2, PTPN7, RPS5, STAT1, CXCL8

Decreased expression (249):
USP7, ID1, CYP4B1, CHI3L1, RPS4Y1, DHRS2, EIF1AY, TM9SF3, KDM5D, EMP2, SLC38A1, S100P, GLOD4, MSLN, ANO10, HOPX, APOC1, SFTPD, LYZ, TBC1D9, NEBL, GAPDH, SLC39A8, SCGB1A1, NDNF,
CDH3, CES1, VWF, ADIRF, KRT18, KRT7, TACSTD2, ANOS1, RGCC, CNOT4, AQP3, CD52, CFH, UBE2S, WNT5A, ADGRF5, IRS1, FLRT3, EEF1A2, TSPAN5, ANXA1, GPX3, PDGFC, ARHGEF12, DOCK4,
RPS6KA2, FXYD5, CDS1, AKR1C2, KRT8, BRINP3, AKR1C1, MMP2, TGM2, TMEM100, BCAS1, CHIT1, VIPR1, LTBP1, RAB13, GPSM2, CTNND1, DPM3, CYBA, MOXD1, TNS3, PDZD2, MT1E, PCDH17, LRP8,
IL1R1, ANXA10, GPR161, MPZL2, SFTPC, CD302, VAMP8, CRYBG1, CLDN5, SHB, FXYD3, CLEC11A, NPTX2, TRPS1, DDX3Y, ALDH1A1, FCN3, ACAT2, FN1, HSD11B1, PTPN13, FTH1, PPL, MAOA, IL7R,
SDC1, TRMT112, SFTPB, SFTPA2, TACC2, FAM107A, PSCA, STEAP3, TMT1A, TM6SF1, FBP1, FZD10, A2M, MAGEA3, C1QB, ARID4A, NXN, C7, SEMA3F, NELL1, MKNK2, KLF10, FABP4, MRPL20, BRD2,
TMSB15A, LIMCH1, CFD, AGR2, MT1M, TFPI, TOB1, TIMP1, DUOX1, YTHDF1, MGLL, NFIB, FRMD4A, CPB2, MANSC1, SLC30A1, DLG5, MUC5B, ESR1, SLC14A1, ARHGDIB, CHST1, ALCAM, CTSE, AOPEP,
EFNA1, ABLIM1, TBC1D2B, ADGRG2, PTPRN2, RABAC1, SLC43A3, DOCK9, PDLIM5, SRGN, USP13, NMU, LOC105375355, NDUFA3, CAV2, MT1HL1, KLF5, MYH11, PGD, TNNC1, MGP, TYROBP, ITPR3, FGFR3, LSM5,
HCLS1, SERPING1, MYO5C, TMEM160, MBOAT7, IGFBP4, SCNN1A, TFAP2C, MIR22HG, CD40, CNTN1, MFSD1, SMAD2, NANS, SYNM, ME1, ELK3, KRT23, ECM1, WWC2, FHOD3, BCAP31, ROBO1, CRTAC1, SLC24A3,
GPR17, CTSZ, CD163, APMAP, KRT15, HS3ST3A1, PPP1R3C, SLC35E2B, FAM114A1, GMFG, CACNA2D2, INTS6, CALCRL, OBSL1, MAP3K5, BGN, EFHD2, MRPS16, NEDD4L, KMT5B, DHCR24, CREB3L2, SUSD5, INSR, NR2F2,
PRKCSH, HGSNAT, AMIGO2, HP, SLIT2, RFTN1, ABCC1, EPRS1, PMEPA1, SIK1, TTC19, SQLE, FOXF2, CDH13, MT1H, KLHL23, DPYSL3, RAP2A, CHMP2A, KRT19, PLPPR4, UCP2, VAMP5, CSF1R

Link: https://ncbi.nlm.nih.gov/gene/10346
